# CPC005 MCF7 6H-fludrocortisone acetate-10.0

Organism: Homo sapiens
Source: Enrichr library LINCS L1000 Chem Pert
Set type: genes differentially expressed after treatment with a drug or compound
Resource: https://clue.io/

Up-regulated or higher (9):
- ABCC5 (ATP binding cassette subfamily C member 5)
- CD44 (CD44 molecule (IN blood group))
- CLEC16A (C-type lectin domain containing 16A)
- DYNLT3 (dynein light chain Tctex-type 3)
- HEMK1 (HemK methyltransferase 1, mitochondrial release factors N(5)-glutamine)
- MYCBP (MYC binding protein)
- POLD4 (DNA polymerase delta 4, accessory subunit)
- RBMS1 (RNA binding motif single stranded interacting protein 1)
- SMYD3 (SET and MYND domain containing 3)

Down-regulated or lower (8):
FDFT1, CD81, AGRN, ASS1, DNASE2, CLN3, BEX4, ANKRD12
